Omeprazole-415 mg/kg in Corn Oil-Rat-Liver-0.25d
Rattus norvegicus, Enrichr library DrugMatrix

Set type: genes differentially expressed in rat or human cells and tissues after a compound
Resource: https://ntp.niehs.nih.gov/drugmatrix/

Up-regulated or higher (277):
Pcsk6, C17h6orf62-ps1, Imp3, Rnf139, Sod1, Tat, Pfdn1, Hspa8, Eif4a1, Usp5, Psmd3, Me1, Gstm1, Gsta3, Nlgn2, Nsun2, Fkbp11, Tcp1, Fmo3, Gch1, Abcc3, Alas1, C1qc, Dpys, Mtss1, Hprt1,
Rps8, Hspb8, Rsl1d1, Acaa1b, Slc22a1, Arg1, Rad23b, Immt, Eef1e1, Ccdc47, Gclc, Icam1, Cyp2a2, Hsd3b7, Uqcrh, Nupr1, Tmem126a, Akr7a3, Tmem256, Sephs2, Mrps18b, Slc38a4, Gdi2, Inmt, Psmd6,
Ppcs, Rab29, Hmgcr, Slc2a2, Lgals8, Maf1, Gpat4, Tsku, Rps10, Aif1, Sert1, Srm, Sult2a1, Nptxr, Ran, Babam2, LOC679725, Zfp354a, Tmem147, Akr1c14, Mrfap1, Rpl32, RGD1564906, Psma5, Acsm2,
Mtch2, Pum3, Iars1, Ivns1abp, Pkdcc, Mrpl9, Aox1, Grpel1, Fam98a, Ubl4a, Acsl4, Gemin6, Ugp2, Nifk, Nqo1, Ccdc86, Timm13, Aadac, Sult1e1, Spcs3, Popdc2, Eif2s2, Ces1c, Cpt1a, Gadd45a,
Araf, Txn1, Tgoln2, Retreg1, Rpl10a, Ugt2b15, Srxn1, Mrpl53, RGD1563521, Ppa1, Ccl22, Npm1, Ttc1, Sds, Uso1, Rida, Rpl23, Rack1, Ahcy, Ubl3, Rps6, Erlin1, Adtrp, Lars1, Tmed7,
Psmc1, Atp6v1c1, Yars1, Btf3, Pabir1, Bcap31, Acox1, Pnrc2, Creg1, Ipo7, Itpa, Plpbp, Klf9, C9, Farsb, Ptgr1, Wdr12, Serpind1, Zfand6, Rdh16, Psme4, Ugdh, Fmo5, Plbd2, Ephx1,
Alb, Rbbp7, Gys2, Acox2, Kdelr1, Pfdn5, Gnpnat1, Ccs, Tmt1a, Enpp2, Pnpla2, Rps20, Itih3, Hspe1, Slc38a3, Marchf6, Lyplal1, Gdf15, Vps29, Nr1i2, Cyp3a23-3a1, Cmbl, Tbce, Cyp1a1, Ca3,
Akr1d1, Cdv3l1, Pbld1, Inpp5f, Cyp3a18, Psmd12, Sec22b, Ppp2r1b, Ces1e, Mat1a, Snx5, Fth1, Atp1b1, Rcl1, Afg3l2, Adh1c, Dram2, Gars1, Serpina3c, Insig2, Timm10, Timm8a1, Rpl10, Rps3a, Hacl1,
Apoa1, Psmd4, Tpt1, Atad3a, Thada, Cdc50a, Mfsd2a, Tmem14c, Gbe1, Pold4, Polg2, Tollip, Utp3, Itih4, Rpl6, Glyatl2, Tm4sf4, Ctsl, Msrb1, Mat2b, Emc3, Eef1b2, Cd302, Crmp1, Jagn1,
Tnfaip1, Osbpl9, Pfkfb1, Psma6, Slc3a2, Ncln, Sar1b, Jade1, Cyp2c6, Bzw1, Eif2s1, Fetub, Slc25a33, Slc10a1, Psma4, Sult1b1, Osgin1, Reep6, Urah, Gsta2, Gclm, Nob1, Selenof, Aldh6a1, Cyp1a2,
Atp6v1h, Pgrmc1, Herpud1, Pccb, Cyb5a, Fcna, Bet1, Selenbp1, Rarres2, Pah, Nit2, Kmt2b, CES5, Larp4b, Cavin3, Psat1, Tars1, C1qbp, Rps19, UGT1A6, Ftcd, Rpl12, Stap2, Apoa2, Klkb1,
Degs1

Down-regulated or lower (323):
Aadat Abat Abcb11 Abcc6 Abtb2 Acadl Acadm Acads Acadvl Acly Acsl1 Adi1 Adipor2 Adora3 Akr1a1 Alad Aldh3a2 Amacr Apoa5 Apoc1 Arf5 Arhgef19 Asgr1 Asic3 Atosa
Atp5f1c Atp5f1d Atp5mc1 Avpr1a Azgp1 Baat Banf1 Bkgd Bola1 Bri3 Bsg C13h1orf115 C1qa C1qb C3 C4bpa Calm2 Calm3 Capn15 Carhsp1 Ccl6 Cd14 Cd63 Cd74 Cdc42
Cdip1 Cdipt Cdo1 Cebpa Cela1 Cfi Churc1 Cib1 Cisd3 Clu Comt Cops6 Cox5a Cp Cpb2 Cpn1 Crot Csrp1 Cth Ctsc Ctsh Cxcl12 Cxxc5 Cycs Cyp2c11
Cyp2c22 Cyp2e1 Cyp2f4 Cyp4f6 Cyp51 Cyp7a1 Dab2ip Dapk1 Dcxr Ddc Decr1 Depp1 Dgat2 Dhtkd1 Diaph1 Dlc1 Dnase1l3 Dnpep Dpp4 Dusp2 Dynlt3 Ebp Ebpl Ece1 Echdc2
Eci3 Eef2 Ehhadh Ei24 Emc10 Enpp3 Ephx2 Erp29 Etfb Ethe1 F10 Faap24 Fabp1 Fabp7 Fads1 Fahd2a Fasn Fbp1 Fbxw5 Fcgrt Fgb Fmo1 Furin Fzd5 G0s2
G6pc1 Gamt Gchfr Gckr Ghdc Gjb1 Gk Gldc Glod5 Glul Gne Grhpr Gstt3 Gucy1b2 Haao Hadh Hadhb Hao2 Helz2 Hhex Hmga2 Hmgcs1 Hnrnpm Hp Hrg
Hsd17b2 Hsd17b6 HSD3B Hspa5 Ip6k1 Isca2 Kank1 Katnbl1 Kcna2 Khk Pnp Kynu Lage3 Lamp2 Lamtor1 Lcat Ldha Ldhal1 Lhfpl3 Lhpp Lipc LOC120101643 Lrp1 Lypla2 Maob
Map2k5 Mbl1 Mdh2 Mgat4b Mgst1 Mif Mpc1 Mpst Mrpl28 Mrps33 Mrps5 Msmo1 Mtarc2 Mvd Mvk Mxd4 Myd88 Myh9 Ndufa3 Ndufb8 Ndufs7 Nfib Nipsnap1 Nipsnap3a Nme2
Nme3 Notch2 Nr1h3 Nr1h4 Nrep Nsdhl Nt5e Oaf Oas1k Os9 Otc P4hb Pdia3 Pdia4 Pdia5 Pecr Pemt Pgap6 Pgk1 Pgrmc2 Pklr Pld2 Plekhb1 Pmvk Pnrc1
Polg Pon1 Pon2 Ppdpf Ppm1f Ppp1r3c Prdx4 Prelid1 Prodh2 Psmb3 Psme1 Psme2 Pts Pttg1ip Pxmp2 Pyroxd2 Rab11a Rab38 Rai14 Rbm25l1 Rbm8a Rbp1 Retsat RGD1561181 RGD1565157
Rnase4 Rnasek Rnf10 Rnls Rps11 Rps17 Rpsa Rrp7a Samm50 Scp2 Sdc2 Sec63 Secisbp2l Selenop Serpina10 Serpina11 Serpina3m Serpina3n Serping1 Serpini2 Sigmar1 Slc16a1 Slc22a18 Slc22a7 Slc25a25
Slc25a30 Slco2b1 Slpi Smap2 Smco4 Smpd1 Sparc Spon2 Spp2 Srd5a1 Stac3 Stard10 Stat2 Stmn1 Suclg1 Sult1a1 SULT1C1 Swi5 Tacr1 Tbca Tcea3 Tgm2 Tle5 Tln2 Tm9sf1
Tm9sf2 Tmbim6 Tmed9 Tmem176a Tmem50a Tnf Tram1 Tsc22d1 Tsen34 Tspan31 Tst Tubb4b Ube2l6 Upb1 Uqcrc2 Urod Vegfa Vkorc1 Vps51 Vtn Wbp1l Yipf1 Zfp36l1
